# BRD-K20278539

Organism: Homo sapiens
Source: Harmonizome dataset LINCS L1000 CMAP Chemical Perturbation Consensus Signatures
Set type: small molecule perturbation
Association: gene-small molecule associations by differential expression of gene following small molecule perturbation
Measurement: gene expression by L1000 assay

Increased expression (243):
HELZ, MAPK9, ANKS1A, MED1, TUT4, HTATSF1, WASHC5, BMS1, BRD7, SKAP1, SEC14L1, PIK3R4, ARFGEF1, KIF5B, MMP26, PCDH17, PRUNE2, CDC42BPA, VAMP1, CSNK1G1, GRHL2, CCNA1, RNF114, ATG3, ZNF217,
CAMK2G, ANKS1B, CD101, GGA3, API5, KLK8, GDF10, PTCH1, PRKACA, EFCAB14, SNX1, SOX17, ADARB2, CCT2, SEC62, PSMD5, SLCO1A2, MVB12B, DSTYK, BICD2, ZNF814, UBXN7, NUP98, CD96, DYNC1LI2,
CHD4, EHD3, OSBPL11, PSMD11, OR1E1, PUM1, SNX27, ZNF667, CD46, OR2C1, TEAD3, MED13, TJP1, TOB1, WNK1, FOXL2, PTH2R, HSP90AB1, ERBB3, KLK7, ENGASE, DHX9, C2CD3, YEATS2, HOOK1,
DLG1, PGS1, SLC25A5, PTGS1, GAB2, RASL12, PGBD5, PARP4, ATP5F1B, KIR2DL4, SRSF4, FGF9, PRKAR1A, ZNF74, FH, ETV5, DHX38, ATP1B1, STX16, SCGB2A1, CHODL, ZFHX3, USP10, KTN1, LARP4B,
ATR, SMC3, TNRC6B, PGRMC1, CBX1, SP140, ANKRD11, PLCL1, HEY2, ROCK1, POLR1HASP, FNBP1, KCNA1, PURA, SLC35E2B, DNAJC13, MCAM, RCBTB1, LDB1, WDR82, GSTK1, ITGB7, DYNC1I2, MAB21L4, NAA15,
SPON1, CDR2L, TERF1, GFRA4, ACIN1, LIMS3, NPEPPS, COX6C, MEST, GS1-600G8.3, PHKB, LPP, FKBP15, TEX2, DNMT1, RC3H2, PLAAT4, ASCC3, YWHAH, CLEC4M, ZNF280B, HOXB6, KLK6, YES1, TCERG1,
ZFC3H1, HGF, IDO1, ADAM19, RAPGEF5, DGKG, RGP1, NTNG1, LONP2, DCHS2, ADGRG1, SYT13, VSTM4, SMARCC2, AHNAK, CEP250, NDUFB4, RBM8A, HNRNPA3, TCP11, MECOM, RNF4, SYPL1, PHF24, MCM3,
PSG9, ASRGL1, PCMTD2, TMEM120B, MYDGF, CHD2, NCOA3, MRAP, AZF1, UBE2G1, UBE2H, LIMK2, FNBP4, NRXN3, PDCD5, SCN11A, RPS6KA5, NSF, TACR1, BRD2, AVL9, DAPP1, STK4, CADPS, MLEC,
TADA2A, USB1, CLCN2, HIPK1, EFNA5, SCGB1D2, IK, SDHD, CALCB, CDIP1, INPP5D, OGDHL, CCDC47, MEGF8, TMEM143, GABBR2, HOXD1, APOBR, JUN, OR2F1, PGM1, ENPP2, MICAL3, COPB2, SLC2A9,
TAF2, TRIM22, RPL38, SPG7, CDH8, BUB1B, LPXN, KCNH6, SUGP2, NOD2, WNT7A, ZMYND8, NRXN1, GPR15, LALBA, TRIM10, BCL9, GABRR1

Decreased expression (206):
GOLT1B, CCDC6, P2RX2, SOCS2, RGS2, CAMP, HBQ1, WDR25, AGR2, SLC25A16, SETMAR, FBRS, MTG1, ZNF37BP, SNCA, DRG2, S100A13, PPP2R3C, ELN, GMPPA, GCHFR, GPR32, EFEMP1, CYP20A1, RWDD2B,
TMEM267, RABGAP1L, CCNB1IP1, IFNGR2, CGGBP1, TMEM184C, RPP30, PSMA6, MEF2A, SRRD, ARPC4, LIN7A, CDK16, PCOLCE2, SLC25A46, SLC37A1, LOX, PF4, PDK3, WDR41, SERTAD3, MED7, MARCHF6, CTPS2, TBL2,
WTAP, CD83, HDHD3, LTF, LINC01565, SGCB, SZRD1, PTGES, DGKD, SLC35A3, KAZALD1, KPTN, PLOD2, S100P, CDC73, INTS12, NRAS, STEAP4, ASMT, CEBPG, CYP51A1, JTB, TIPIN, KAT8, DEFA4,
CSTA, MST1R, ATG4B, CCDC59, ARMCX6, COL2A1, IBSP, PDCD2, USP46, CCPG1, ERCC1, SLITRK5, CLIC3, CCNJ, PRKAA2, CC2D2B, FNDC4, GNG4, ANKRD28, UGCG, PRDX4, SGF29, SS18L2, CYBRD1, E2F6,
KYNU, ETAA1, CRY1, ADAMTS2, YARS1, RRAGD, AARS1, TRAPPC2L, BASP1, CEP290, PGM3, NECAB2, NADK, IRX5, COCH, KCMF1, DXO, FBXO7, STAG3, RITA1, ZNF117, DERL2, TAGLN, FAM162A, SRPRB,
MAP3K10, MTMR12, PAQR3, YIPF2, MREG, VIPAS39, BNIP1, GPR135, AGPAT3, DCAF17, XBP1, SULT1C2, PHF11, CHEK2, ANKRD49, S100A12, TSPAN15, AP1S2, TIMM8A, BMP6, ACADL, SNRPG, NUDT4, GSTO1, MUC5AC,
MIOS, MMP13, PIAS2, TMEM208, GMDS, RWDD2A, ACOT9, P4HA1, AIMP1, BCL2A1, CISH, ZFX, DRG1, CHPF, DNASE1L1, LIPT1, YEATS4, ZDHHC4, USP11, PLA2G10, HAX1, LAGE3, TMEM106C, GSTM3, SC5D,
GNPDA1, PCGF1, MKRN2, BMAL1, ABRAXAS2, SPRING1, PRKCZ, DDIT4, PSMA4, COX16, PDE5A, SPHK1, METTL1, PRDM16, BDH2, SLC26A4, CTTN, TRAF1, BACE2, BMP2, SIDT1, MLH3, GALNT1, SOD2, METTL22,
ISG20, UBE2NL, ELP5, ALG6, NFKBIA, COPZ2
